Sulfadoxine-380 mg/kg in Corn Oil-Rat-Liver-5d
Rattus norvegicus, Enrichr library DrugMatrix

Set type: genes differentially expressed in rat or human cells and tissues after a compound
Resource: https://ntp.niehs.nih.gov/drugmatrix/

Up-regulated or higher (308):
Ppm1a, Proc, Psma1, Psma2, Pfdn5, Sccpdh, Nqo1, Suox, Agxt2, Mpc1, Tars1, Akr7a3, Fabp1, Eif3h, Nudt4, Rbp1, Mst1, Rab5if, Bckdhb, Atp5f1d, Polg2, Nubp1, Gcgr, Pgrmc1, Scp2,
Pcmtd2, Gckr, Tpsb2, Adi1, Nlrp6, Mrpl14, Akap4, Nlgn2, Parp16, RGD1564906, Cyp3a18, Prelid1, Tmem53, Icam1, Selenbp1, Clta, Rdh11, Baat, Col18a1, Acss2, Zfp36l1, Lgals8, Nit2, Mtss1, Bsg,
Abcc3, Aifm1, Hacl1, Cyp8b1, Sdf4, Dazap1, C5h1orf210, Serpina3n, Masp2, Herpud1, UGT1A6, Rps7-ps20, Cmbl, Ndufs2, Rpl35a, Kmt2b, Grhpr, Echs1, Ppp1ca, Tarbp2, Ccl22, Cox7a2l, Hmga2, Grpel1, Os9,
Cyp2c6, Atp5f1c, Fmo5, Cfi, Cyp3a23-3a1, Fmo3, Sdhd, Rps10, Acyp1, G0s2, Unc5a, Azgp1, Atp5mf, Ppp4r3a, Vps29, Lrp11, Alb, Stbd1, Mif, Gnmt, Slc27a2, Ugdh, Reep6, LOC120101643, Popdc2,
Kcnt1, Ugt2b15, Creg1, Rpsa, Pth2r, Luc7l2, Clcn1, Ebp, SULT1C1, Arf5, Gc, Ces1e, Ibsp, Uimc1, Rnaset2, Vtn, C5l1, Id3, Edf1, Nop10, Cyb5a, Psmb10, Mgst1, Pcca, Park7,
Pecr, Timm17b, C1s, Rex1bd, Psmd9, Mrps14, Itih3, Clu, Gclm, Pebp1, Slc22a1, Sigmar1, Adora3, Rnd2, Pacsin3, Trappc6a, Mrps28, Agpat2, Pdcd6, Glod5, Pbld1, Cela1, Rpl29, Tmem223, Sult1e1,
Lipc, Fetub, Zfyve21, Chka, Vdac3, Cth, Dnlz, Cyp2a2, Cept1, Acp3, C3, Retsat, Cdk9, Sqor, Atp5mc1, Copz1, Ccs, Pts, Apcs, Ephx1, Serpina3m, Fgb, Msrb2, Apoa1, Stmp1,
Psma4, Nptxr, Dhrs1, Bkgd, Smad5, Gstm1, Gsta3, Rps17, Iah1, Hcfc1r1, Hadhb, Srd5a2, Ces1c, Gda, Nob1, Srsf5, Csad, Acsl4, Macrod1, Alas1, Churc1, Inhbe, Naxd, Asgr2, Ebpl, Pcsk7,
Tbca, Hpn, Ctsd, Abhd14b, Pxmp2, Gsr, Orm1, Prdx1, Commd5, Hand1, Wfdc2, Mrpl41, Psmb4, C4bpa, Btf3l4, Ndufb7, Msmo1, Rbbp7, Hsd17b12, Rpl39, Decr1, Cyp2e1, Isoc2b, Cpq, Cyp1a2,
Pfkfb1, Crot, Vkorc1, Mrps18b, Cd14, Gchfr, Cebpa, Ndufv2, HSD3B, Rps5, Sert1, Sc5d, Mrpl15, Hoga1, Ran, Hsd17b10, Dram2, Gls2, Pdcd6ip, Acox2, Ppdpf, Mrps25, Plg, Rdh16, Tmem205,
Hadh, Farsb, Ndufs6, Amfr, Glyatl2, Ca5a, Ninj1, Gsta2, Serpind1, Stard10, Cyp2c11, Prdx4, Fmo1, Perp, Klkb1, Apoa2, Pdk1, Mat1a, Pabir1, Taldo1, Gamt, Aox1, Tst, Gemin6, Atp5f1a,
Emc3, Ang, Epcam, Cp, P4hb, Paics, Nfe2l2, Araf, Ppcs, Pfdn1, Tnf, Gch1, Comtd1, Aadat, Idi1, Nipsnap1, Kti12, Mbl1, Upb1, Snapin, Higd2a, Dnajc3, CES5, Fam162a, Dmgdh,
Tcea3, Agt, Tmt1a, Akr1d1, Mag, Pls3, Mrps35

Down-regulated or lower (292):
Minpp1, Ndufb11, Adamts1, Spp2, Arap1, Etf1, Macroh2a1, Fcgrt, Cxcl1, Pnp, Nherf1, Sypl1, Pitpnb, Akr1c14, Tmem50a, Srsf11, Vdac2, Btbd1, Tcp1, Derl1, Cdo1, Ankrd13c, Slc25a30, Uso1, Rnls,
Adh1c, Mfsd2a, Ccdc47, Use1, Ca3, Kdelr2, Hrg, Urod, Fads1, Cisd3, Rnase4, Myd88, Dnpep, Rps6, Lypla2, Psmc1, Cd36, Pdia3, Atp5mc3, Samm50, Pyroxd2, Atp1b1, Rps19, Sec23b, Acaa2,
Eef2, Dpys, Xpo7, Vegfa, Dexi, Rps11, Notch2, Copa, Manf, Rbpms2, Plk2, Creld2, Mogs, Ppa1, Osbpl9, Itih4, Pon1, Tspan12, Rbis, Snrpel1, Prlr, Pet100, Tat, Tollip, Tmem14c,
Dab2ip, Plpp3, S100a9, Psmg1, Smpd1, Mrpl28, RT1-Da, Depp1, Abhd2, Tln2, Ccl6, Nedd8, Glul, Ephx2, LOC685548, Sparc, Stat2, Slc16a1, Klf9, Eif4a1, Tmed7, Tubb4b, Rad23b, Sumo3, Acly,
Sar1b, Dnajc15, Ldha, Itm2c, Slc39a8, Shmt2, Aif1, Gusb, Lrp1, Nudt7, Phb2, Sds, Coa5, Apoa5, Acp2, Paxx, Urah, Cyp7a1, Dio1, Adipor2, Tyrobp, Apoe, Tmem97, Yipf5, Serpina3c,
Mgat3, Cyp2f4, Stmn1, Snw1, Canx, Atp6ap2, RGD1561181, Tram1, Hsd17b2, Tnfaip1, H1f0, Fam98a, C13h1orf115, Asic3, Rpl23, Fth1, RGD1565157, Cd302, Abcc2, Emc10, Pnpla2, Acy1, Selenop, Pck1, Cdc42,
Cycs, Serping1, Cyp2c22, Mtarc2, Htra1, Pgam1, Cpn1, Aldh3a2, Hmgn1, Cpb2, Napa, Slc22a7, Ndufa3, Fabp7, Slc25a20, Prg2, Aspg, St3gal6, Psmb3, Alas2, C9, Serp1, Pon2, Sptbn1, Smim14,
Cox5a, Prph, Calm2, Kynu, Maob, Oaf, Stat3, Mgat4b, Eef1b2, Acadm, Prodh2, Txn1, Hbs1l, Oas1k, Nfib, Pemt, Lrp6, Sephs2, RGD1565889, Ergic1, Adtrp, Cd74, Apoc1, Fbxw5, Lamp2,
LOC100125365, Slc17a5, Fasn, Tmed9, Ldhal1, Sf3b2, Rmnd5a, Rack1, Myh9, Snx5, Slco2b1, Fcna, Babam2, Prkd3, Hspe1, Tmem256, Hp, Slc38a2, Rbm8a, Rnf10, Wdr11, Rpl10, Enpp1, Sult2a1, Mlycd,
Wbp2, Insig2, Eif5b-ps1, Itpa, Egfr, Dynlt3, Tsku, Bzw1, C18h18orf32, Comt, Srd5a1, Pah, Abi1, Ahcy, Tsc22d1, Sdhb, Nrep, Nploc4, Jagn1, Ier2, Atp5mc2, G6pc1, Secisbp2l, Plekhb1, Atp5po,
Slc10a1, Slc25a25, Selenof, Cavin3, Tmed2, Btg2, Stk10, Ndufa5, Dgat2, Gk, Gbe1, Rps8, Rarres2, Tmed10, Stt3b, Usp38, Ammecr1l, Nap1l4, Acadl, Acaa1b, Marchf6, Hspa5, Pdia4, Kctd6, Etnk1,
Snrnp25, Ghdc, Prdx2, Qprt, Plac8, Gnpnat1, C4bpb, Mrfap1, Papss2, Sub1, Helz2, Acox1, Ndufb8, Gars1, Cops9, Tpt1, Pttg1ip
